Set: SPATA33
Species: Homo sapiens
Database: Harmonizome dataset CM4AI KOLF21J CRISPRi Gene Perturbation Atlas
Description: spermatogenesis associated 33 (NCBI Entrez Gene Database, 124045)
Set type: gene perturbation
Association: gene-gene perturbation associations by differential expression of gene A following perturbation of gene B
Measurement: gene expression by RNA-seq

Increased expression (213):
LOC124904542, C11orf91, GBP6, LY96, MS4A14, PPEF2, SPI1, ASB12, APOBEC3G, OR2B6, GPSM1, CEACAM21, CYP2E1, MISP, POTEJ, WFDC11, SMIM41, ELAVL4, GYS2, WNT2, SCN10A, CRYGA, FABP9, XPNPEP2, TAS2R3,
MC4R, OR52A5, TMEM212, XAF1, TMPRSS11F, FGF21, FGFBP1, TMPRSS11A, FAM187B, VCX2, CX3CL1, ANKK1, NEUROG3, PON1, MROH2B, GPD1, OR1L8, C9orf152, TNFRSF9, POSTN, PBOV1, SLC30A2, ASB10, XCL1, PAX9,
SLC25A47, SSTR1, TXNDC8, DLL4, LOC124906892, TMEM271, PPP1R2B, ERVW-1, GBP2, ST6GALNAC2, HOXC13, RD3, ASB4, CCDC198, CLXN, JAML, FAM90A12, CSNK2A2IP, OR56B2, C4orf54, H3C13, CALHM4, MAJIN, CBY2, ZNF705D,
CSAG3, LOC122394732, CBLN3, IRF5, RRAGA, OR5H2, CD300LG, DNMT3L, SPDYE6, TFEC, AWAT2, CDK5R2, RNF183, LRRN4CL, SOAT2, ACE2, PCDHGC4, C9, SAA1, CDKN2A, TBX20, PCDHGB5, DRD1, IL1B, OR56B1,
CLCA1, TIPE2, ZCCHC12, GCM2, CHAT, TRPM8, SST, CCDC166, ATP6V0D2, CGB7, OR3A1, SLC7A4, ZP2, GP5, OR9Q1, CSTA, EFCAB3, S100Z, PRSS54, OR4D10, OR1M1, TBC1D21, CGB2, NUTM2F, TBX2,
FCRL4, FCRL3, CYP4B1, TDO2, KCNA2, MPP4, KRT34, CASQ2, ZNF831, SP5, GSDMC, B3GNT8, CFB, KCNK15, GSC2, NR2F1, LPA, HAND2, PRSS33, CYP2D6, FOXG1, NLRP3, TCN1, CACNG3, AREG,
CTAG2, OSR1, GCGR, PLAC8L1, GAGE10, SYCP1, OPRK1, SPOP, CLVS1, DGCR2, HCN1, CHRM3, S1PR1, INTS5, OCRL, INHBC, SMIM47, CCR5AS, CREB5, SLCO2B1, C11orf96, CDH10, SMAD4, ARHGAP44, LRRC43,
ZNF613, FGD1, PACS2, TSEN54, HSF1, TIMM10B, DOP1A, ARFGEF2, ZNF100, LIPG, CALCRL, IFIT2, RERE, ZNF449, ABHD3, PRPF3, ANKRD35, PDIA4, PRPSAP2, ZNF699, SP2, SCO2, CDKN1A, GALNT3, OTULIN,
CABYR, PI4K2B, MLH1, IFITM1, POP1, PLEKHM2, RAB2B, GNAO1, CACNA2D4, EGFLAM, HAS3, MKX, PHACTR1

Decreased expression (118):
TMPRSS11D MC1R LYNX1 SIGLEC15 LILRB3 SELPLG PTGS2 IL18R1 FXYD2 MS4A12 TGM1 SYTL4 ADGRE3 SLC6A2 SPMAP2L DNAAF8 GNGT2 AVPR1B GPR35 ASIC4 SAMD15 KCNT1 PCDHA7 FER1L6 LPAR5
MYF6 LY6G6C DMTN EOMES WFDC6 SLC14A2 TCAP COX7B2 BSG CENPA GOLGA6L10 NDRG3 SCLT1 SLC35F4 PRC1 IFT70B LAMTOR4 RAG1 NOL3 NONO SPEF2 LOC124900192 EMP1 TBX10 TP53BP1
CCNF HMG20B ZBTB20 ANAPC13 EFCAB8 FGF20 MTA2 ZIC1 PTK7 VPS35L TTC31 CHERP TOP1MT HVCN1 LSG1 HARS1 SPDYA AHNAK MYBPC1 AP1AR NCMAP NRARP ABHD16A COA1 GAS1
LRFN3 MED29 ANXA5 MRPL50 ZNF862 TMEM14A HLA-C STARD7 GRID2 FRMPD4 RASSF9 CHMP2A ARL1 HTR1E CENPO FBXO8 OMD CIAO2A SPATA33 ZDHHC12 AIG1 COMMD3 POU2F1 CEP192 CCDC144A
XKR4 AGMO SLC38A2 WASF2 DHX30 TSFM CCDC3 PPP2R3B RAB3IL1 AMIGO2 RPS23 GFPT1 ELOVL5 PDPN H2BC26 HMGN1 PRR7 UPF3A
